PDCD4
Homo sapiens, Harmonizome dataset CM4AI KOLF21J CRISPRi Gene Perturbation Atlas

programmed cell death 4 (neoplastic transformation inhibitor). This gene is a tumor suppressor and encodes a protein that binds to the eukaryotic translation initiation factor 4A1 and inhibits its function by preventing RNA binding. Alternative splicing results in multiple transcript variants. [provided by RefSeq, Dec 2010] (NCBI Entrez Gene Database, 27250)

Set type: gene perturbation
Association: gene-gene perturbation associations by differential expression of gene A following perturbation of gene B
Measurement: gene expression by RNA-seq

Increased expression (264):
SLC8A3, SMCO3, TNFRSF6B, POM121L2, EYA4, SLC22A16, THRSP, SUSD2, F5, ABCA9, RASSF10, PAQR6, IRF4, NXPE1, PADI4, CLDN23, KDM6B, TNFRSF19, AANAT, KCNIP2, INSL3, NACAD, WDR87, MAS1, GBX2,
MUCL3, EOLA1, HRH1, TAMALIN, RIN1, RNASE1, ZBTB42, PDZD9, ZNF492, CDH5, ZEB2, CTRC, SDR9C7, PON1, ROBO4, ENTHD1, CABP4, GFRA3, CYP2E1, ADRB2, GJB3, BMP8B, SLC28A3, UMODL1, KCNE4,
TRIM47, MAGED4, LRRIQ4, NPIPA8, MUC20, OXT, GLRA3, C9orf152, DRP2, TNFSF18, TNFSF10, GPR22, GIMAP8, PECAM1, TRIM72, RFPL2, HAS1, ADAMTSL2, FAM216B, LOC114841035, MYH7, RHCE, FRG2C, PDF, RSPH4A,
OR1C1, ASB5, ZNF441, SLC22A8, WDR93, PRG4, GPR34, PSPN, TBC1D3I, ANKRD42-DT, LIPT2-AS1, LOC124902436, SMIM45, H3-7, UBE2L5, DEFB131B, CFAP141, CPLANE2, ALPG, ARMC12, TACR2, ATP2B3, C7orf78, GPR75, OR5P3,
TMPRSS11D, SAXO5, UPK3B, SLC6A19, ABCC9, KIRREL2, LILRA4, NKAPL, P2RY2, FAM3D, S100B, ZAN, HSPB6, SIM2, CYP3A4, SCN10A, TNFRSF14, ERVFRD-1, PCDHA4, IL12RB1, LIPK, DNAJC5G, ACOT12, C22orf42, GSTT2B,
ZNF541, LCNL1, OR56A4, RIBC1, FNDC9, GOLGA6C, EBF3, CABP5, ESAM, CMTM5, GNG8, LGALS14, C1orf105, SPATA32, MAGEB17, FOSB, KLHL1, BAHCC1, COX7B2, BCO1, FIBIN, CHI3L1, MAB21L1, PSKH2, C16orf78,
PPP1R14D, TAPBPL, SPINK9, SCT, GLRB, ANKRD53, OXSM, OPTC, S100Z, TMEM31, RASA4, ACKR3, SLC30A10, NRSN1, HIGD1C, ABRA, DBH, DKK2, SFTA2, OR52I2, TMEM176A, BTBD16, TECTB, UPK1B, PTGS2,
LGALS4, RIIAD1, ETV7, CHRNB3, ZNF835, LHX1, FOXB2, CD8A, KCNA2, KCNA4, TRPM2, GBX1, ETV3L, C10orf105, CYP3A43, TTC36, ADAM29, ABCA13, OSR1, ACTR3C, LAG3, MMP10, GPC1, BCKDHB, TRABD2A,
BPTF, CEND1, ECHDC2, CLCN7, RAB27B, NIPBL, MPV17L2, ZNF513, HMOX2, TMEM53, ENPP5, ARK2N, ZNF329, DIAPH3, MIB1, CTSD, ARHGAP44, C1orf216, PHAF1, NSA2, MIMS2, USO1, CDK3, KCTD19, SLC1A3,
TAS2R31, RASSF6, TGFB3, HDAC10, PHF21B, AKNA, DUSP11, TYW1B, BMP1, PLCH1, SH2B3, HNRNPUL1, ERICH1, GABBR1, MRTFB, BBS1, RRAS2, LRR1, METTL5, SBDS, TBC1D22A, GVQW3, SORBS3, GCC2, LRRTM4,
TMED8, TMEM135, MTO1, STX18, FBXW10, RAPGEF5, ACSBG1, CSRNP3, RPS12, S100A16, RHOT2, LOC124902694, CHCHD5, HESX1

Decreased expression (127):
SMAD9, PCDHB16, F13A1, LZTS3, ACTN3, MEDAG, DEUP1, PODNL1, NCCRP1, FAM229A, MS4A15, CHRNB4, ZNF804A, MICALL2, GARIN2, MAPK8IP2, IFI16, C3orf49, BHLHE40, NRROS, SERF1B, VCX3A, SPAG4, PIWIL4, RSPH14,
PANX2, SPDYE1, SACK1E, NXPH3, ATG9B, MTTP, KCNJ2, SULT1A2, NGF, BCL6B, LPIN3, TPTE2, MXRA5, ANAPC2, YJEFN3, STARD10, C1orf115, ZDHHC1, ZBTB10, SPAG17, CFAP43, AHRR, LYPD1, PNMA2, ZSCAN1,
IGSF23, CHD1L, BICDL2, KLHL26, DDIT4L, GLDN, CR1L, SPHK2, DNMT3A, SAPCD2, ACTR2, ZNHIT6, D2HGDH, GSR, ILDR1, CCM2, NFKBID, TCEANC, TEK, BAK1, NCKAP5L, SPEG, GRID2IP, FZR1, INTS2,
TSC22D3, SLC25A33, ZMAT5, TMEM92, CARD19, EIF3I, CCNT1, AK6, SPPL3, DYRK3, FERMT2, BRME1, RDH12, TMEM130, WDR83OS, POU6F2, COA7, HEYL, CFAP91, EARS2, CSPG5, CARMIL3, CCDC74A, C2orf69, WWC3,
NOS2, PDCD4, NFKBIE, RNF212B, HARS1, AIF1, RPL35A, SPTBN2, EIF3G, KLHDC10, ACADM, MOB4, SNX14, SEC22A, CCDC150, PPIA, PRKRA, AGAP3, FCF1, UBE2G1, KNOP1, STX12, ANK2, RPS3, ARID2,
ITGA5, DLGAP4
